# AB-18-YN11_1uM

Organism: Homo sapiens
Source: Harmonizome dataset NIBR DRUG-seq U2OS MoA Box Gene Expression Profiles
Set type: drug perturbation
Association: gene-drug perturbation associations by differential expression of gene following drug perturbation
Measurement: gene expression by RNA-seq

Dose=1uM, Carfilzomib, Proteasome inhibitor targeting PSMB1, PSMB2, PSMB5, PSMB8, PSMB9, PSMB10 (Novartis, 11556711)

Increased expression (627):
SERPINB2, HSPA1A, MMP1, UBC, CRYAB, IL33R, HSPA6, DNAJB1, PRR9, UBB, SPINK1, HSP90AB1, MMP10, EIF1, FTL, SERPINH1, TMBIM6, ZFAND2A, HSP90AA1, FRG2, KRT6A, DEFB103B, IL1A, PSMB7, SOD1,
MYCT1, RACK1, HSPA8, GPN1, NR1H4, HSPA1B, OCIAD2, TIMP1, CXCL3, AKR1C1, RPL32, BAG3, CCL26, PSMB4, ADAMTS19, CD44, SQSTM1, DNAJA1, UPP1, RPS4X, RSL24D1, HSPH1, S100P, GMNN, HSPD1,
GADD45A, DDIT3, MAP1LC3B2, RPL37, NDRG1, MMP3, DNAJA4, PPP1R15A, SLC3A2, HERPUD1, CLU, MRPL18, TPT1, KRT34, ARL14EPL, ATP6V0B, DCDC2C, UBA52, LRRFIP1, RPS6, FTH1, EEF1B2, SRGN, DDIT4, SPRR2D,
NUPR1, PSMB3, HSPE1, RPS13, DNAH17, TM4SF1, ATF4, GSTO1, RND3, RPS2, HSPA5, MAP1LC3B, EIF3K, SLC38A1, SAP18, EMC3, CCND2, RPL9, TCP1, TRIB3, SPANXB1, RPL26, FRG2C, PGF, HMOX1,
PFDN5, FOSB, HSPB1, EWSR1, RPLP2, CETP, SPANXA1, RPL35A, EIF3H, DUSP12, SPANXD, RPL23, NUCB1, RPS18, RPL12, GABARAPL1, SLAMF9, IER3, RPL10A, SESN2, KHDRBS3, MAFF, FKBP4, NXF1, LY96,
EIF5, CLEC1B, WBP2, ANXA1, SAR1A, MRPL21, RPL7A, TAGLN3, DCP1A, FOS, SLC25A6, PMAIP1, PSMC2, ABL2, HBA2, NANS, RPL38, GNG2, INHBA, RNF181, CPEB4, AHCYL1, ANTXR2, TRIB1, FN1,
GFPT2, RPS24, UFD1, POMP, RPL30, DISP3, GADD45B, CXCL8, SPANXA2, PLK5, LSMEM1, RPS3A, ARF4, MBOAT7, SNAI1, RALA, BTN3A3, EIF3L, GSTM3, SELENOK, LY6K, RBM39, GDF15, PLAUR, RPL17-C18orf32,
RPL27A, PRDX5, NDUFC2, AADAC, ELOC, SLC7A11, COX6A1, DERL1, NOTCH1, TXNL1, PTGS2, RAB7A, CPA2, RPL19, RPS9, RRN3, TNFSF9, TIMP3, CACYBP, GAB3, CCL3, CSTA, ADM, SCN3A, SERINC3,
NBEAL1, CYTH2, PSMB1, PPY, CHRNA5, PLEKHB2, CSF2, PEA15, SLC2A3, MYLIP, SOD2, UBE2D3, ALOXE3, RGS2, CCT4, METAP2, GPRC5C, DNAJB6, EIF3M, UBE2A, MRPS15, ZNF267, SLC7A5, RPL39, RPS23,
ZC3H12A, PTHLH, RPL4, CD300A, RPS20, CLIC4, HLA-A, NSA2, GHITM, CREBRF, PDE4C, RPL31, CMYA5, RPL27, RPL5, ATF3, MKNK2, SNRPB2, SFTPA2, FXR1, ID2, HOXA5, RPL15, HMGCS1, MAP3K8,
HLA-G, ADGRG6, EEF1D, ESM1, JMJD6, CD300LB, SMAGP, HBEGF, EEF1A1, ATG12, ZNF669, EGFL7, IER5, KISS1, DNAJB11, RPS15A, RPL7, SUMO1, WIPI2, ANKRD1, SRRT, RNASE1, TXN2, ATP6V0E1, GLIPR1,
RPL3, MSX1, ZFAND5, RPL6, MT1X, NDUFB4, TSC22D3, RBPMS, AHSA1, SLC2A14, ST13, COQ10B, KLHL21, COX7A2L, GLRX, RPL29, SGK1, PNPLA8, RPS7, YTHDC1, RNASE7, CYB5R1, PSMD2, CNIH1, ZNF207,
TIPRL, SAT2, RLF, RPL8, NACA, HECTD1, CA2, BRINP2, RPL14, WBP11, HSPBAP1, HSPB8, DHFR, ARRDC4, PDLIM5, YWHAB, CRYM, HSPE1-MOB4, ACTN2, ARID4B, RIOK3, TAF1D, HSBP1, HIKESHI, PHLDA2,
HOOK2, NIPAL3, C1orf52, ARL9, FUBP1, EIF1B, ZNF114, AFF4, FEM1C, ITGA2, YPEL2, OSGIN1, PLCB1, CERS6, NUDT21, ALDH2, CCN2, SNRPF, KRT16, IGFL2, TSPYL2, UBAP1, ATP2B1, STMN4, CYP1A1,
C1R, CBX4, CSF3, OSER1, ARF1, MRPL47, BATF, DUSP5, MFAP5, MRPS30, STT3B, DYNLL2, AP5Z1, SPRY2, TRIM26, IL1RAP, RPS8, UBE2B, ZNF280A, NAA50, CYGB, TMED7-TICAM2, RNF39, TBX3, ING3,
BZW1, PCDHB16, RPL36A-HNRNPH2, FOXF2, COPA, ETV5, PSMA3, RPS27A, MSN, ITPRIP, CEBPG, SERPINE2, AP4B1, STK17A, FLNC, TNFAIP3, QRFPR, CHAC1, CLCN3, SAMD4B, RCAN1, PLIN2, YBX3, ZNF350, MED10,
TXNRD1, EPAS1, BAMBI, LGALS3, ZNF622, JUN, DCLK1, EIF3F, NKIRAS2, HAP1, DEDD2, ULBP2, NIFK, APP, ISG20, TPM3, CHST2, CASP4, FGF5, TMEM59, YPEL5, PELI2, RIDA, XBP1, HSD17B12,
EEF1G, CDK5RAP2, QSOX1, CHST7, DNAJC3, NAT8, TOX4, MAFG, SNX3, CALCOCO1, HSPA9, CD40, ATG14, RPF1, ZNF701, ZNF106, SKP1, RUBCN, AREG, PTGES3, GTF2A2, MLF1, NSRP1, IP6K2, RAB13,
TVP23C-CDRT4, CFAP53, SMOX, RPSA, CSRNP1, ARRDC3, RPS12, LAMTOR3, RBM22, PSMB2, GDAP1L1, DAND5, BCL6, PSMD6, OGFOD1, RPL34, SLC12A8, COX19, TENT5A, CD55, KHSRP, NCF2, TOMM20, DSEL, NRIP3,
TMEM70, PPP1R42, UBFD1, KLHL26, NOP53, NACA2, NMRK1, KLF5, EIF4A2, ATP6V1G1, CCT8, DDX3X, CPT1C, COXFA4L3, CD63, RAMACL, ERGIC3, METTL18, NABP1, RAET1L, UBE2H, HLA-E, DST, C11orf91, CT45A10,
TM4SF19, ABCB1, TAX1BP1, PSMD11, PTS, CLTB, PSMD14, KDM4A, SEC61G, TUBB2A, ATP6V0A4, MARK4, ATP6V1B2, C3, REPS1, CEBPB, SRP19, PSEN1, PRRG1, UBQLN1, CPAMD8, ZNF221, JAM3, SORBS1, SDCBP,
RPL35, CDKN2AIP, SLU7, NFAT5, RORA, KRT33B, HSPA1L, ADGRL4, HDAC9, RFPL4A, BRF2, SNAP23, DYNC1I1, RSRC2, CNEP1R1, RBM18, ZNF473, GOSR1, SLC20A1, WAC, RCL1, VSIG2, SECISBP2L, PI3, VASN,
LRATD2, COL22A1, OLAH, PSMC4, KDM7A, BDP1, COPS8, STRN4, GET3, CHST11, SNIP1, PLAA, EIF5A2, PIP5K1A, COLEC11, ACBD3, MIER3, SH3KBP1, CNNM4, CSNK2A2, COX4I1, FBXO32, MRPS18C, BLOC1S2, TXNIP,
PLRG1, KCNH8, PRKAB2, WHAMM, ZBTB35, PHLDA1, RGS4, RGCC, RPS21, SDE2, RPS17, LDLR, RAB35, ADGRD2, PROS1, ETF1, GGPS1, KLF6, CHST8, RNF149, MLC1, PLEKHH2, NFYA, PTF1A, CSNK1G1,
BRD2, ZNF148, EIF3G, PAQR3, TUSC3, MRPL32, RIPK2, TM2D1, DDA1, SGTB, KIAA1191, NGDN, BTG3, POM121C, ADRM1, RABGAP1L, ATXN7L1, CUL2, ZNF410, RPL36, KCNG1, ST3GAL1, ARID5A, CT45A5, SSR3,
PRPF38B, ATP13A3

Decreased expression (1953):
DHRS2, SIVA1, DTYMK, AP1M2, TOP2A, TRIP6, STMN1, UBE2C, ATP5MC1, TMSB4X, CCDC85B, NDUFAF8, TACC3, TMEM179B, LAGE3, TPM1, SF3B5, JPT1, LSM7, NT5C, CNFN, MAGED1, PDXK, HNRNPD, POLR2L,
TRIM27, TBCD, CENPM, TUBB, EXOSC7, CLPTM1L, MYEOV, BIRC5, MRPL14, INTS5, ANAPC11, NEK6, DGCR6L, PGP, FADD, RRM2, FAM50A, TIMM8B, LAMTOR4, ZSCAN29, POP7, MYL6, CDK4, DAG1, HDGF,
ZNF749, MKI67, KIF4A, FIS1, EDN2, MTLN, PHPT1, TSTD1, ARHGEF40, PKMYT1, BOP1, MCM6, NME3, NF2, AFG3L2, GALE, ALOX5, NXT1, GINS2, NTMT1, ANAPC5, FHOD1, FXYD6-FXYD2, GSTK1, ITGAE,
PTGES2, FES, SYTL1, PMEPA1, MXD3, COX8A, JTB, TUBG1, DNMT1, PCIF1, TROAP, PLEKHG3, TNNI3, MTHFD1, NTPCR, UQCR11, CISD3, GALK1, ORAI2, MPRIP, BCAT2, PSMG3, CUEDC1, AURKB, OBSL1,
MELK, COMTD1, NDN, CENPX, COMMD4, ACOT1, CAMK1, BEX3, MRPL57, MRPL41, TCEAL4, NOP16, RAB34, SLC33A2, PXMP2, LMNA, USP22, MPG, BRAT1, LONP1, RNF34, FAM219B, VPS28, ZNF32, MVP,
GRHPR, GSDMD, MCM3, C2orf68, CAVIN1, XPO6, CHCHD5, P3H4, FANCA, PPIE, ANAPC15, PEX39, EIF4E2, DDX19A, ALDH7A1, NT5C3B, HINT2, EED, HJURP, ZNF404, PLCXD1, PTPN18, TRAPPC1, TRAP1, TSPO,
TP53I11, KRT10, ZNHIT1, IDH2, CPNE1, SHC1, REXO2, MRPS11, SRMS, OXLD1, NDUFS2, PET117, RBFA, APOBEC3B, PDLIM1, PRAF2, KRT8, KRT80, DMAC1, AKR7A2, DDTL, CYBC1, DYNLT1, ZFPL1, ACO1,
PSMB8, ECH1, RCCD1, F2R, POLA2, UPF3A, LSM6, BCL7C, CDCA8, TFDP1, A1BG, FASTKD4, IRGQ, DENND10, ZNF580, CCDC24, GPC1, LSM2, IFT22, SCO2, CALM2, TCF19, RUSC1, WDR5, SYNGR2,
PLXNB2, UQCR10, ARVCF, VPS25, PDZD2, UBE2J2, MCCC2, DUT, TCP11L1, PARVB, PNMA6A, VPS72, MAPK12, JOSD1, METTL26, RUVBL1, SERTAD4, TNIP2, CCS, NPPC, UQCC3, HOMER3, UNC13D, PUS1, AP4M1,
ARL2, PARP1, HSD17B10, GEMIN4, SKA1, TBCB, ABLIM1, TRIP10, SLC29A1, RNASEH2C, PRPF19, SNRNP25, ARF5, FAH, ARHGEF39, E2F1, FADS2, NAXE, ALDH1B1, THOP1, SDR39U1, BCL2L1, LARP6, IRS1, RRP36,
HAGH, DNAJC9, PHLDB1, NENF, SDC1, NAA38, MCAM, DDB2, TNNT2, U2AF2, ATOX1, HAGHL, SIGMAR1, MAGEF1, POLR2H, GTF3A, HDDC2, TRIM47, AP1S1, TRIO, COX14, C19orf81, IMPA2, TIMCC, C1orf122,
MRPS34, RPL22L1, KNSTRN, PTPRA, FAAP20, CCDC167, SERBP1, NIT1, PIKFYVE, IPO4, FHL2, PCSK7, YDJC, PPDPF, COA3, LSM10, REPIN1, ALG1, COA1, NME4, FDXR, RTCB, R3HCC1, SLC35B2, TXNL4A,
AP2M1, AIG1, SYNPO, SVIP, GAMT, DNPH1, FEN1, LMBR1, NHP2, DPM3, DHRS4, TBCCD1, BABAM1, URGCP-MRPS24, COL1A1, MIEN1, ECHS1, ACKR3, ARL4C, TOR3A, MICALL1, RMND5B, CHURC1-FNTB, NCAM1, METTL3,
C11orf68, TMEM45A, LOXL4, LGALS1, PARK7, NUP62, SLC39A13, SNRPA, ECI1, SRD5A1, POLR2I, COG8, TK2, MEA1, MOGS, PCLAF, PUSL1, ENDOV, CENPF, BLOC1S1, CHD4, SSC4D, CEP250, IMPDH2, ELOVL1,
EID2B, JUND, CKS1B, UCP2, PMM1, PPP1CA, POLR2F, AKIP1, NAT14, MRPS18B, CKB, S100A2, TAF9, UQCRC1, SAC3D1, JMJD7-PLA2G4B, RPP25L, PPP1R13L, SERPINB6, RIOX1, UBE2I, LDLRAP1, ZBED8L, CDCA4, IRF2BPL,
SH3D19, LOXL1, UBTF, KIF2C, PIF1, LRRC20, SREBF1, TNNT1, MRPS21, ARMC6, PPM1G, ESPL1, INTS9, POLE, WDR41, ABHD16A, PCLO, RTL8C, AMDHD2, PPM1F, S100A6, MIEF2, CHMP4B, PTGES3L-AARSD1, DDX60L,
CCNI, GAS6, DUSP28, HAPLN1, DNAJC5, RING1, MCM7, SMIM12, CDKN2C, TZMP1, TCF25, OST4, NDUFV3, SEPTIN8, YIF1A, MARCKSL1, MRPL34, XPC, SRGAP2, PLCD3, CBX2, FJX1, XPO1, MICOS13, SLC25A19,
NELFE, ACTR1B, FIBP, RHOT2, ZBED11, BOLA2B, FKBP1A, GPX1, UBL4A, SNX5, PAFAH1B3, TRMT2A, TGFB1I1, BMP5, CNPY4, TRIM28, CDC25C, MICOS10, MMAB, RABL6, MAP4K2, EFHD2, KREMEN2, ANTKMT, E4F1,
TUBB4B, TIMM17B, MGAT4B, BRICD5, SEMA3B, MCM5, HMGN4, RSAD1, ANP32E, ARFRP1, TWF2, PRPF4, TSEN34, MTFP1, DALRD3, ASL, PHKG2, SNX8, MVK, NFIB, FANCC, CRIP2, CMTM3, ATP5F1A, DNTTIP1,
VPS33B, NCAPD2, INTS4, TIMM22, TTF2, RCE1, NOTCH3, DCTN3, SNX17, IRAK1, HMGN3, GPAA1, SNRPB, GINS1, PLEKHJ1, PDLIM2, PRPF31, CTSC, NSD2, HACL2, ZNF544, TENT5B, VSIG10, SUGP2, MARVELD1,
METRN, LIX1L, MECR, OIP5, FIBCD1, RBMX, CTSZ, QSER1, BCAR1, PGRMC2, TCEAL2, CASTOR1, QTGAL, ANP32B, GNB1, VGLL4, PTPN2, DDAH2, CTXN1, BEX2, VEGFB, DKC1, TMEM186, ACOT2, TMEM37,
DIPK1B, ADD1, CARHSP1, ZCCHC24, NLE1, GABARAP, LHPP, NPDC1, FN3KRP, EHD2, PFN2, CLUH, IKBKG, ADI1, NTHL1, CCDC12, CYB5A, TMEM14C, SUMO2, CDC45, CSE1L, BCKDK, PDLIM7, S100A4, CNDP2,
AMIGO2, MFN1, MRPL52, ANAPC7, OVCA2, AKR1B1, SERGEF, DHPS, VARS2, TRIAP1, LBX2, PACSIN3, DMKN, PHF19, MRPL30, CYB561D2, CORT, MYL9, SMARCD1, NXN, SNU13, AK1, DAAM2, TAF6, PTMA,
MOV10, LBHD1, NFKBIA, SSNA1, CIRBP, SLC25A37, AHNAK2, CCDC9B, PRMT6, NAGLU, MRPL58, GMPPB, CD70, IAH1, ANXA10, EXOSC6, HSD17B8, SMAD6, POLR3K, GOLM1, MAP7D1, MYO19, MAGEA4, CAV1, SHISA5,
PARD6G, RNF187, ACAP1, TMEM60, THEM6, ZNF511, DTX2, CD151, PTOV1, ANAPC16, DTD1, CKAP5, FBXL15, TYMS, ELP3, CDS2, SUV39H1, C11orf24, DDX27, LAMTOR2, SARDH, CSDC2, ZNF239, NDUFA2, RRP1B,
DNAJC8, UCK2, HIBADH, CLEC11A, B9D1, SLC29A2, NPM3, RNASEH2A, CHST14, ZNF395, ASB1, NAT10, TRIOBP, CYREN, SCRN1, NCBP2AS2, WWOX, ZDHHC12, EPHB2, STRA6, APRT, TMEM106C, ANP32A, GSTM4, CSTF2T,
NUBP2, GJD3, PRPF6, DENR, TIMM13, SCAMP3, NIPSNAP1, PIGC, TPX2, GLT8D1, TSEN54, RRAS, IARS2, PFKP, WRAP73, POLR2J, PNPO, SNAPC4, TRIM7, NSMCE4A, PAXX, B3GAT3, RTL10, BNC2, SUN2,
KIF20A, LSM4, DROSHA, CDCA5, SCLY, ACTR1A, SHB, METTL17, HMOX2, SMARCB1, NR2F6, IFT38, KIF22, CNBD2, NDUFA7, OPTN, ESCO2, BUB1B, JOSD2, TCEA2, MRTFB, AHNAK, MVD, TMEM219, MTOR,
HNRNPUL2, CCNL2, MAN1B1, TRRAP, TRIM14, PIGW, ERG28, CTBP2, INKA2, PSMB5, SPPL2A, MCM4, HCFC1R1, DCTPP1, RFLNB, SPSB2, NT5DC2, C1QTNF2, PDP2, SART1, LETM1, RBM38, ACOD1, CENPV, MYBL2,
TBC1D24, EEF1A2, PARP2, RECQL4, SSH3, ELFN1, ARPC1A, GPS2, KLHDC3, NUDT16L1, NDUFS6, PIH1D1, MRPS16, IPO9, RBM8A, CXCL14, ITPA, TM2D3, UQCC2, HYLS1, UXT, CARS2, DGAT1, WNT11, SMUG1,
NSUN5, PIDD1, RPS19BP1, B4GAT1, TBC1D10B, PEX11B, MPST, LEMD2, FLOT1, ZBTB5, OTUB1, HYAL2, PPP6R2, PSMC3, PPP1R14B, F12, NOC4L, NSMCE1, CHCHD6, METRNL, GUF1, DHRS13, ORC3, NDUFB10, CDC42EP3,
FAM174C, PDGFA, ABCB9, XRCC6, MRFAP1L1, DDX54, MEPCE, MRPL12, PAQR4, C19orf33, GTF3C2, RPS14, RIPOR1, TEDC2, NAB2, TRMT5, THY1, OPA3, CAMK2G, DDX39A, RANGRF, GATAD1, NUP155, MTG1, HSF1,
USP39, TIMM8A, ADCK5, ARLN, STK32C, CXXC5, SRI, CCDC22, LMNB2, DYSF, UBE2Z, TCF7L2, CLCC1, AP1G2, UBAC1, KNOP1, NCAPH, MAB21L4, TMEM134, WDR62, ALDH3B1, TMEM160, PAF1, SPTAN1, IFT43,
DMAC2L, POLD2, NMT2, TSPAN4, HSD17B4, SYDE1, RNPEP, C15orf61, PRPF8, TSPYL5, COPS6, STIMATE, PFDN1, JPH3, DLGAP5, SUMF2, FOXM1, ZNF514, RRP7A, HNRNPAB, SPC25, PGM1, SGSM3, LYPLA2, ACOT4,
MIB2, NEDD8, TRIM3, MXRA7, FARSA, SRSF8, IVNS1ABP, CCDC80, TMEM208, VAMP5, SLC27A5, EID1, SYNGR1, ELOA, ARL3, ID3, TK1, PYM1, TKFC, HMG20B, MEAK7, DCTN2, HOXA11, POMGNT2, KEAP1,
SAMD11, BCL2L12, TOMM5, CAPNS1, ALDH16A1, XRCC3, FBXL18, LRRN1, PLEK2, PPIL1, STOML1, XPO5, ACAD9, CARD10, COMMD1, C8orf33, PEF1, GSDME, WDR77, PEPD, GTPBP3, KIFC1, NINJ1, TRPM2, RNASEH1,
CCNB2, EDARADD, ICMT, PSMG4, GXYLT2, POLE4, PPP5C, MAVS, AGPAT2, WEE1, FITM2, SEMA4C, CZIB, FAM20C, ILKAP, PRDX2, NOL3, MYDGF, KCNN4, PTRH1, C11orf71, PNMA1, UQCRQ, HILPDA, OSBPL10,
CHAMP1, DEPDC1, TIMM29, JADE1, BRK1, EVL, KHDRBS1, DECR2, KLC1, CDK1, PRPF40A, HDLBP, BUD13, LAMA5, ESYT1, WTIP, PSRC1, TIMM10, FAM110A, CKAP4, VAMP2, STK25, NDST1, CCDC152, DCXR,
SLC50A1, UQCRFS1, ACTR5, GET4, BLOC1S5, NUDT13, ROMO1, STUB1, PLXNA3, MRPS33, MBLAC1, ARRB1, EIF3B, PRIM1, CSTB, ASIC1, SPACA6, CDCA3, TIPE1, YWHAH, CDAN1, PPIA, CCNO, ATPAF2, CST3,
BABAM2, DNPEP, LRRC14, EZHIP, TICRR, GAREM2, UROS, CHURC1, TRIM37, CENPS-CORT, STK16, NUDT8, OGG1, MRPL4, DGCR2, NDUFA13, ILF2, NPHP4, FZD2, FLOT2, SUOX, LCAT, C8orf82, RGS12, ANXA11,
CARD19, UNC119B, PNPLA6, TENM2, TBC1D14, PKP4, IL32, TBC1D13, CDKN3, MRPL11, ANKRD9, MIMS2, IGSF9, WFS1, CIAO2B, SNUPN, PDF, CCT7, IGF1R, ERI3, SDHC, CTDSPL, INSIG2, COIL, WDR54,
LTBP4, AP2S1, SPATA20, PSORS1C1, SCAND1, ATMIN, CHMP6, SLC12A7, C1orf35, HRCT1, CCAR2, ACTR2, SEPHS2, TMEM80, SLC39A1, AP2A1, INTS10, ARMC1, HEMK1, PCYT2, TUBB6, RCAN3, DBNL, KRT75, DHRS11,
MRM1, RBM6, SERTAD3, ARPC4-TTLL3, CDK2AP2, NREP, PLPP4, EBNA1BP2, DNAAF5, ZSCAN2, TRO, ATP6V1F, RAB15, MDK, SDF2L1, JPT2, TPGS1, FRMD8, IFI30, ZWILCH, BLM, ALDH3A2, FBXO9, HERPUD2, TCF15,
SLC48A1, SNRNP35, SNX7, NDUFA11, IRF2BP2, RPL10L, CSTF1, RPP14, VPS16, NDUFV1, BRCA1, NCAPH2, LRP10, SH3BP4, MDM4, HPS4, CDCA2, JMJD4, MAGEA3, NELFCD, NR2F2, CDCA7, LEPROT, C1orf53, MRPS17,
MPHOSPH6, UBE2G2, SSR1, EMC9, NCBP1, L2HGDH, AMPD2, TMEM147, NUF2, MAP1S, RTL8A, MAPK1IP1L, ANKRD52, SCX, TMEM39B, AJUBA, TTC7A, ZNF593, SDC3, DEAF1, PRKRIP1, CC2D1B, BRD3OS, SEPTIN11, THAP12,
CENPA, SARS2, PDCD7, SH3RF3, THAP7, ZNF48, SMARCA4, SDHAF2, CALM1, TRAF7, C1orf198, SNRPN, NISCH, COQ9, LRTOMT, RUFY1, C1QTNF12, XTBD1, COPRS, MSH6, GSN, SF3B2, IQSEC2, SLC66A2, SCFD2,
HMGXB4, L1CAM, ZNF599, GAS2L1, BOK, GP6, CENPW, TCEAL6, RNF5, DNAJC25-GNG10, AACS, SHMT1, FSD1, BMS1, RXRA, IL31RA, EEF2KMT, CLN6, SALL2, SHISA9, SACK1H, NDUFS7, NOLC1, STXBP6, DCAF16,
MKS1, ADARB1, ARHGEF11, BAD, LCMT1, OSBPL5, UBAP2L, FSTL3, EP400, ZNF655, NEURL1B, SLC7A6, PHF13, FKBP1B, TNS3, SLC22A17, RHBDL3, ZNF512, ILK, CCDC134, FZR1, LAS1L, PI4KA, GNG5, EDEM2,
RASSF7, CRYBG2, STARD10, NRDC, ZDHHC8, ASF1B, DRC10, GPSM2, ZNF789, ATP5MF, MIOS, KAZN, LPCAT3, CCNF, WNT6, SPATA33, RNF166, SAMM50, PLCE1, MYBBP1A, C6orf120, SNRPC, NIPSNAP2, TMEM53, NDUFS8,
IFITM3, BUB1, EIF2B3, BAZ2A, ETHE1, RBMXL1, FOXRED2, SMG9, TCAIM, DTD2, DHRS1, PINX1, POLR2D, SLC19A1, HNRNPA0, ZNF689, TOPBP1, HAUS8, LRPAP1, PIGU, TELO2, AXL, MRFAP1, ANO2, NUP98,
MCRS1, FTSJ1, EBPL, MGME1, MICU1, BCKDHA, CCDC85C, STARD8, RBFOX2, CCDC106, FOXS1, FAM111A, UNK, HMGB1, SHCBP1, SCRN2, MXD4, TMEM25, PFDN6, TWIST2, HDAC6, CSTF2, HEATR6, TP53INP2, S100A13,
ITPKA, RNASE12, DUS1L, EIF6, SEC14L1, BORCS7, DNAAF2, GOPC, ACYP2, RBFOX3, RIPOR2, CMSS1, RAB7B, ERCC6L2, DEPP1, TRAPPC6A, RIMS3, GATD1, NDUFA3, C22orf39, NBPF1, TSEN2, COX16, ZNF76, GNPTAB,
GPN2, HAUS7, PMF1-BGLAP, MAMDC4, MSRB2, COQ4, DDX46, ZWINT, TMEM38A, PFN1, USP5, TBC1D22A, SLC12A4, NAIF1, SLC22A5, ELFN2, GIT1, WDR46, KCNMA1, NDUFA8, NRF1, CTF1, SH3GLB2, CSK, TREX1,
YBX2, PRKCZ, TSR3, TBC1D25, CAPN2, TTC38, APBB2, CDT1, ARHGEF10, CCDC71, SFXN2, SMPD1, TMEM238, TIMELESS, DNAJC13, RABAC1, RBPMS2, POLD1, SF3B3, ZNF22, THAP4, SAFB2, CUL4A, TSPAN31, HDHD5,
ZDHHC4, RMI2, ANAPC13, ENO1, FUOM, PICK1, CHLSN, PRKX, PCGF2, ASAH1, LAPTM4B, PCBD1, ALAD, SLC35E3, E2F2, CBX5, KDM1A, ACOT7, ACTN1, LRIG1, TINAGL1, TAGLN, PCID2, MANBA, MN1,
DCAF8, WNT5B, FAM120C, DSCC1, AP3M2, SFXN3, IFT140, POLD4, RFNG, NMU, MED22, PXMP4, TXNDC5, STAB1, PHLDB2, CIC, DDX56, ZSCAN18, TMEM250, FAAP100, ING5, SOAT1, LIMK2, SLC25A23, PNKD,
ZNHIT2, CENPO, ALDH1L1, CBX8, SMAD3, TNFRSF1A, ANO8, PLEC, ADGRB2, PYCR3, KIRREL3, PITPNM1, TBC1D9B, PAOX, PRICKLE2, ADAR, GUK1, KCNC4, C8orf58, RFXANK, EPHB6, ISCA2, IFI27L2, EFNA4, PAQR8,
FBXO42, PHETA1, THRB, ST3GAL5, TNRC18, ARHGEF19, RNF103-CHMP3, BAX, PLEKHG4, ESYT2, SOCS4, C1orf216, CDPF1, RBM10, ANKS6, DCHS2, STAU2, TUBA1B, ZNF652, TBL1XR1, COLGALT1, WDR25, MAF1, ATPAF1, CCSAP,
RPS28, ABHD14A, CRTC1, CIAO1, CTCF, RAB11FIP4, PPFIA1, RNASEH2B, ATP5ME, RANBP3, AP5B1, ZBTB48, NEK4, ZKSCAN2, CKLF, RFX2, EFR3A, PRAG1, ASH2L, ZCCHC3, EGLN2, TCTA, POGK, MT2A, PLGRKT,
NAF1, HGSNAT, RDH14, OGDHL, ELAC1, CES2, MSRB1, FKBPL, DHCR24, VKORC1, CHRAC1, ARL17B, CYB5D2, IFRD2, NIPSNAP3A, ZNF71, HSD17B7, PRKAG1, SP3, FAM171A1, ASPM, G6PC3, TRPT1, XRCC1, MAPK9,
RRAD, SLC2A4RG, SAPCD2, DIDO1, YWHAQ, ITGB1BP1, TTYH3, SLC39A10, PER3, CBX6, PSMD8, RIOX2, MPV17, IFNGR2, KHNYN, PPT2, GTF2E2, NUDT22, PPP1R9B, NADK, BMP4, TMED4, VPS18, GNG4, CHCHD1,
TPGS2, ENDOG, TAF4, ECI2, DARS2, UBIAD1, C16orf95, TMEM222, PIMREG, RAD17, TSNARE1, MRPL23, IL11RA, ZBTB4, FAF1, UNC13B, ARPIN-AP3S2, CHML, COA4, FAM81A, MAP3K13, GCNT1, MBD6, CENPVL3, ZDHHC24,
RPS6KB2, SLC27A4, TANC2, PDAP1, PITPNB, CDC27, PARP3, PCOLCE, GNAZ, AP2A2, AKT3, RABGGTA, SIL1, AURKA, ARHGAP35, ZNF394, DYNC1I2, PIAS3, ACTG1, URB1, RNF8, KIFC2, ITPRIPL2, EIF5AL1, PPP1R26,
DCBLD1, CLDND2, FZD9, NDUFB2, CCNQ, ZXDB, CPSF1, RTKN2, MT1E, EXOC3, ACCS, ABHD12, SSBP4, TBC1D2, MFAP1, ELP5, TCFL5, IWS1, PCYOX1L, REV1, LAYN, BORCS8, PATZ1, N4BP1, POLR2E,
PM20D2, TRAPPC9, GEMIN8, ZNF696, NEFL, FSCN1, CACNB3, GCSH, LRWD1, RAB26, VAC14, PEX26, ARL10, ERLIN1, MUSK, CMAS, KLHL9, PALM, MED27, MAGEA1, EXOSC2, TRAF5, FPGS, CASC3, DSN1,
GALNT17, KIF23, NNMT, PRELID1, LSM14B, RHNO1, SPG7, RARA, XYLB, DYRK4, MGST3, MOB3B, LIN7B, ZBTB26, DPEP2, LPCAT1, ZNF219, TACC1, SLC12A5, EPHB3, ZNF326, RNF138, FDFT1, ITM2C, NECAB3,
ACTL6A, PLK1, RMDN3, RNF213, FASN, GATAD2B, DHODH, MIGA2, PSMD9, DPY30, APOBEC3C, ZNF84, MRPL40, LSR, AP3S2, PTPRF, MGMT, SFT2D3, HAPLN3, TLN1, CPA4, FZD5, GSE1, KBTBD6, ZNFX1,
KHDC1, NOVA1, TMA7, SHARPIN, SLC10A3, CNTLN, HCN3, LPCAT4, EMP3, FLII, FANCD2, RRAGA, TANK, VAMP1, TRIM58, SORT1, DLK2, PPP2R2C, ANKRD16, ZFYVE21, FBXW4, DGUOK, ATG5, PFKL, TAF15,
RFT1, MAP2K5, CD81, CHCHD3, GTPBP6, CREB3L4, EHD4, TMEM120B, CORO2A, PEX19, CSNK1G2, UTP18, GEMIN7, BRI3BP, FOXD1, GCDH, MRPL17, MTUS1, RPEL1, NUDCD2, HTR1D, BMPR2, LYRM2, MCRIP1, CCND1,
CKLF-CMTM1, TIAM2, FBLIM1, SGCB, CDK5RAP3, TMPO, FRMD5, MASTL, LMAN2L, SLC35G1, ERCC2, SNW1, MTHFD2L, SS18, WDR18, APBB1, TXNRD2, ETAA1, SDR42E1, MRPL46, SREBF2, GNAI2, GATA4, PHF12, EZR,
AURKAIP1, TMEM54, RB1, DCD, TCF12, ASTE1, CHKB, LAMTOR5, MEX3A, PTPN21, COPS9, RUNX1, KAT14, UTP20, RPS6KB1, HOXB13, PEMT, TMEM150A, TMEM158, MRI1, RPGRIP1L, MAGEC1, PXDC1, PKNOX1, TSHZ3,
GNB5, EI24, MYO18A, KAT6A, CHAF1A, PLEKHG4B, ACP6, NECTIN4, PTCD1, COMMD5, DHRS4L2, ZNF232, POLR2J3, VTI1B, SSU72, RACGAP1, ZFYVE26, RGL2, DIS3L, STON1, MAGED4B, PTPRJ, KCTD20, MSL1, CCAR1,
ARHGEF17, DBN1, ARHGAP11A, ZNF606, KLHL23, SNRPG, UBXN6, CREBZF, INPP5J, ADCK2, PLEKHA8, ZNF667, DGCR8, ABCB10, GPC6, CACFD1, ANXA8L1, SPIN3, SPECC1L, KTN1, CATSPER1, ZNF853, PLEKHO1, MMP2, RANBP1,
LZTS3, PIGBOS1, GPX4, APBB3, ITFG1, HNRNPA3, SMARCAD1, PEX10, NAP1L4, SPIDR, MZT2A, SPTLC2, ATP6V0E2, HMX2, NONO, WNT10A, PKM, TALDO1, KRT81, FOXP1, FOXJ2, MRPL20, ISCU, RAD51C, HMMR,
LAMTOR1, NLRX1, MON1B, PRMT2IP, CEBPD, ZNF283, HNRNPA2B1, TGM2, CEP89, PCSK1N, PSMD10, RHOBTB3, ANO6, COX5B, SAP30BP, MAGEA8, LZTS2, COX7A2, HPS6, SPA17, UNG, BBC3, CEP70, FLT3LG, GLOD4,
TTLL12, VOPP1, GLIS2, MLH3, HOXC6, MAPKAPK3, HSPBP1, ZFP82, COL8A1, TMEM121, EXOC2, PPM1M, HDGFL2, KMT5B, PDE7A, HIVEP3, CENPK, PRR3, PKIB, CUEDC2, NOP56, APBA3, TXNDC11, SLBP, GTF2IRD2B,
YBEY, UBE2T, ATP6AP1, ORC5, EIF2B5, CAPN15, TRAPPC4, GPRIN1, ACD, SLC25A24, FTSJ3, TMEM231, SAMHD1, ZNF354B, FUZ, ZNF592, TMEM14B, TPI1, KMT2E, CERS4, DHCR7, SLC25A15, GYG1, FBXO5, NIN,
VMA22, AQP11, CRBN, MDC1, UBE3C, RAD23A, LCTL, HM13, RFC4, SDF4, MICAL3, EHBP1L1, VGLL2, ELMO3, HSDL1, IFT122, PLSCR3, LCLAT1, WASHC2C, OGDH, RAB3GAP2, CFAP73, NARS2, RCOR3, NR2C2AP,
TGFBI, LACTB, UMAD1

Link: https://pubchem.ncbi.nlm.nih.gov/compound/11556711
